# Meis1 (DataSet_11_081)

Organism: Mus musculus
Source: KnockTF
Method: differential expression after knockdown or knockout of a transcription factor or cofactor; direction is not given

Most changed genes, in the source's order (500):
Ptprm, 4930529K09Rik, Dlec1, Mesp1, Vldlr, Defb9, Cecr2, Hspa1a, Cyp2b9, Kctd19, Or4k37, Cyp2b10, E130006D01Rik, Slc35d3, Tas2r105, Bnc2, Cyp2c54, Trpc6, 4933402J07Rik, Gpr88, Sult3a1, Or9g4, Slc22a3, Kcnj11, 4930539C22Rik,
Tinag, Pgr15l, Igsf11, Upb1, Trib2, Ctnna2, Or5g27, Cldn5, Lrrc10, Treml1, Syde1, Ren2, 1700012B07Rik, Zfp276, Rhox9, Tmem132b, Rhbdf1, Ugt2b5, Or52e5, 6030468B19Rik, Irf4, Hmga2, Or56b1, Bsx, Or10a2,
Trim17, Sema7a, Cck, Six3, Ddx4, Defb38, Flt3, Efemp1, Eps8l1, Tdrd9, Dpp10, Pou6f1, Ppp1r16b, Txndc8, 0610039K10Rik, Ankk1, Arhgef11, Sphk1, Nradd, Pkd1l2, Ucn3, Pcp4l1, Inhba, Slc7a3, Tnfsf15,
Lonrf3, Wnt8b, Cyp26b1, Thbs3, Pla2g2e, Kcnj8, Acsl4, Prdm1, Stxbp4, Nupr1, Cldn23, Hlf, 1700122O11Rik, Zfp92, Tph2, Or1e1, Phkg1, Krt6b, Tssk3, Tnfaip6, Ceacam13, 4930578I06Rik, Zfp618, Hs3st1, Tmprss3,
Cxcl12, Sp7, Or51m1, Slc38a5, Ms4a2, Tbx1, Vwa2, Tulp3, Or6p1, 1700092C02Rik, Egr2, Cpne6, Il10, Saa2, Avpr1b, Or10s1, Paqr5, Npdc1, Dll3, Gpr34, Gpr165, C430002N11Rik, Sult5a1, Dnase1l3, Retn,
Egr3, Drc2, Serpina11, Pgf, Prss28, Ly6g5c, Clec1b, Mmrn2, Igfals, Fcrla, Sema3d, Mogat2, Ifi202b, Pklr, Trat1, Porcn, Hyal1, Asb10, Syt6, Samd7, Il6, Or51t4, Rbbp9, Il5, Ddr1,
Baiap3, Mixl1, Cd300lf, Fbxl16, Rhox4e, Adamtsl1, Mill2, Hspb3, Rasd1, 4930503E14Rik, Timp3, Chrdl2, Wdr17, Aldh3b1, Shf, Itga2b, C6, Slc35f3, Plcz1, Hip1r, Vsig1, Cma1, Or1o3, Or8k33, Eya4,
Il5ra, Kcna2, Edn3, Ucn, 2510009E07Rik, Synpo2, Gab2, Ca1, Stx11, Or11h6, Rbp2, Zfp462, Cd74, Cpeb3, Ppef1, Or6b3, Slamf7, Kcnh2, Magee1, Mall, Slc18a1, Chrna1, Serpinb3d, Dusp14, Alpk3,
Creg2, Foxi2, Colec10, Gpr155, Caps2, Or51d1, Chst2, Or2n1, Stk32c, Lrig1, Plcxd1, Pgr, Gcnt2, Or5ac24, Or2y6, 4933407I05Rik, Krt13, Lcn12, Slc17a6, Zfp14, Plod1, Or2at1, 2310069B03Rik, Pcdhb2, Zc3h12d,
Sdc1, Chl1, Pon1, Ldb2, Crb3, Tmcc3, Ercc4, Ccl3, Grb7, Phyhip, Ebf1, Apof, Cnr2, Reg4, Pou2af1, Peg3, Or4c58, A930011G23Rik, Chst1, Gfra2, Tbc1d16, Btbd16, Clmb, Htra1, Glycam1,
4933440M02Rik, Mmrn1, Muc6, Gng7, Mpp3, Samd14, Creb5, Rnf17, 1700028E10Rik, Fbxo44, Ccdc57, Ltb4r1, Tmprss11d, Reep6, Tmem45a, Tmt1b, Negr1, Or2n1c, Rtp1, Astn2, Slc7a9, 1700010D01Rik, Pla2g4e, Clcn7, Catsper3,
4930433I11Rik, Matn4, Dmrt3, Padi6, Cd46, Abcc9, Npbwr1, Lrrc56, Bcl11b, Acvrl1, Tm4sf1, Col15a1, F2rl1, Or5p68, Samd12, Rab30, Adam2, Ramp2, Plch1, 5930430L01Rik, Gabrq, Bst1, Cyp4b1, Adora2b, 4930584F24Rik,
Htr3a, Slamf9, Tmie, Slpi, Fsd1, Reln, Kng1, Thop1, 5031426D15Rik, Cyp4f18, Coro6, Art4, 1700065O20Rik, Aass, Klra8, Myh1, Chrna2, Tnfrsf13c, Plp1, Or52a5b, Rasl11b, Kmo, Rnase4, Ccr5, Egr4,
Zfp503, Sfrp2, Krt28, Gpr15, Wnt16, Mefv, 4930562F07Rik, Tgfb1, Chrnb4, She, Flt4, Zfp57, Tktl2, Trpm2, Ccl4, Rft1, 1600029I14Rik, Clca1, Htr5b, Fgf13, Pdlim4, Il13ra1, Dnm3, Ttc9, Abcd2,
Camk1d, Dusp8, Lrrc34, Ca8, Rbm38, Grtp1, Cd2, Lepr, Zfp661, Gngt2, Msrb3, A930003A15Rik, Scd1, Dlg5, Slc41a2, Hsd11b1, Ctrc, Usp27x, Ell2, Rtn1, Atp6v1c2, Pcdhb7, 1700001J03Rik, Pla2g5, D17H6S53E,
Cited1, Pde6a, F8, Csrp3, A930016O22Rik, Usp13, Kcnk7, Nanos2, Arg2, Mest, Sema6d, Arhgap24, Prnd, Kcnc1, Sema4a, Or8k27, Srpx2, 9130230L23Rik, Kcnip1, Hdc, Ak7, Or4k15b, Cd5, H2-Eb1, Lypd3,
Ncam2, Nckipsd, Ccr1, Osmr, Hoxb7, Sec24d, Tcf7, Cyp2c66, Tshb, Chrna9, Ntf5, Thbs1, 4932416K20Rik, 1810010H24Rik, Ar, 2210416O15Rik, Cyp2j6, Pde6h, Clec12a, Inhbe, Slc18a3, Wfs1, Pou4f3, Phactr3, Ferd3l,
Adam8, Spon1, Cpne7, Pcbp3, Tssk1, Smpx, Rora, 1700063A18Rik, Cdkn2b, Slc26a11, Ankrd29, Ddit3, Myl2, Zbp1, Mylk, Dnaja4, 2900079G21Rik, Or6aa1, Trhr, Atp13a4, 5430405H02Rik, Gabrr2, Htatsf1, Zfp354b, Adam26a,
Kcnb1, Npas3, Ugt2b38, Sema3c, Cage1, Abca8a, Per3, Hcn3, Mt2, Mos, Cabp4, Snx11, Slc1a1, Rhou, Arsb, Actn1, 9930012K11Rik, 2410017I17Rik, F2, Tpcn1, Dusp9, Il1rl1, Adamts1, Gpr62, Adam19,
Or10a3b, Adm2, Sult1a1, 1810009J06Rik, Zfyve1, Lifr, Zfp583, Igf1, Lgi1, Egfl8, Shroom1, Arhgef3, Gja10, Reep2, Ccdc92, Grap2, 2810459M11Rik, Pllp, Ache, Dlk1, Pcdha4, Xkrx, 2610528J11Rik, Casq2, Rab20
